# Mir-29 Age-Dependent Brakes Visual GSE141734 1

Organism: Mus musculus
Source: Enrichr library RNAseq Automatic GEO Signatures Mouse
Set type: genes differentially expressed between conditions of a GEO RNA-seq study

Up-regulated or higher (249):
1700028J19Rik, 1810055G02Rik, 2610524H06Rik, Adamts17, Adap1, Adipor1, Agt, Als2cl, Ankrd13b, Ap2s1, Apoe, Arf5, Arhgef37, Arl6ip1, Arsi, Aspg, Aspm, Atp1b2, Atp5mc1, Atp6v1g1, Bak1, Bdh1, Bmp7, Brd2, C1ql1,
C1qtnf6, C3, Capzb, Carmil2, Cbx6, Ccdc22, Ccdc28b, Ccdc90b, Ccn1, Ccnl1, Ccs, Cd44, Cd46, Cdkn1a, Cenpb, Chrm4, Ciao2b, Clec2l, Clk1, Cltb, Clu, Cmpk1, Col1a1, Col26a1, Col4a2,
Coq10b, Cox6b2, Cox7a2, Csrnp2, Cst3, Ctdsp2, Ctnnbip1, Ctsz, Cx3cl1, Cxadr, Dcakd, Dctd, Deaf1, Dio2, Dmpk, Dnajb5, Dnase2a, Dnmt3a, Dpysl4, Dtx3, Dusp1, Dusp5, Dusp6, Dynlrb1, Egr1,
Egr4, Lbp, Erh, Fam167a, Fgfr1, Fmod, Fos, Fosb, Fosl2, Foxj1, Fras1, Fstl1, Fxyd1, Gadd45b, Gatd3a, Get3, Gfap, Gfpt2, Glycam1, Gm10241, Gm11847, Gm13092, Gm13835, Gm1980, Gm20518,
GM20721, Gm29216, GM9747, Gm9996, Gpnmb, Gpr3, Gprc5b, Grcc10, Grm2, Gtpbp2, Gvin2, H2ac19, H2bc23, Hexa, Hmbs, Hmgn2, Hnrnph3, Hrk, Htra1, Id1, Ier2, Ier5, Ifi30, Ift20, Igf2,
Igfbp2, Ighg2b, Iglon5, Iho1, Impdh1, Irf2bp2, Isyna1, Itgb1, Jazf1, Junb, Kdm6b, Klf2, Klf4, Klhdc3, Klhl8, Lrrc17, Map1lc3b, Mapkbp1, Marveld1, Maz, Midn, Miga2, Mmp14, Mmp2, Mospd3,
Mpnd, Mpzl1, Ms4a7, Msra, Mt1, Mt3, Myadm, Myh7b, Myl6, Myoc, Nab2, Nat8f3, Nckap5l, Nfic, Nfkbiz, Arc, Npy, Nr4a1, Nr4a3, Ntsr2, Ovca2, Palm, Pbxip1, Pcdhga8, Pdhb,
Per1, Pfdn1, Phospho1, Pomp, Ppdpf, Prkaca, Ptgdr, Ptgds, Ptgr1, R3hdm4, Rab4a, Rars1, Rasl11b, Rbm10, Rcc2, Rdh5, Rnf39, Rpl28, Rps26, S100a1, Schip1, Scmh1, Sec61a1, Serpine2, Serpinh1,
Sh3pxd2b, Sidt2, Sik1, Slc16a2, Slc16a3, Dda1, Slc27a4, Slc2a3, Slc35b1, Slc37a4, Smoc2, Smpdl3a, Sncb, Spata2l, Sppl2b, Spry4, Srpra, Stac2, Tbc1d7, Tdg, Tet3, Thbs4, Tlcd3b, Tmem151b, Tmem229b,
Tmem254, Traf3, Trib1, Tsc22d3, Tspan14, Tspan17, Ttyh1, Ttyh3, Tubb2a, Tubd1, Uqcr11, Uqcrh, Usf1, Vipr1, Wnt6, Xkr6, Ybx3, Ypel3, Zbed6, Zbtb47, Zdbf2, Zfp282, Zfp36l1, Zkscan3

Down-regulated or lower (250):
Abi2, Acsl1, Adcy1, Adgrl2, Akap11, Akap6, Ankrd12, Ano3, Arap2, Arhgap5, Arl8b, Ash1l, Atf6, Atp2a2, Atp2b1, Atp2b3, Atp2b4, Atp8a1, Atrnl1, Avl9, Bmpr2, Bptf, Braf, Bsn, Cacna2d1,
Cacnb4, Cadm2, Caln1, Camk1d, Cbl, Ccdc85c, Cdh11, Cdh6, Cdkl5, Cds2, Cep350, Chp1, Clcn3, Cmtm4, Cntn1, Cntnap2, Cntnap5a, Cpsf6, Ctif, Ctxnd1, Cxcl12, Cyld, D630045J12Rik, Dgkb, Diras2,
Dmxl1, Dnm3, Dpy19l4, Dtna, Edil3, Eif4g2, Eif5a2, Elapor2, Epb41l1, Epha4, Fam135b, Fam171b, Fam8a1, Fgf14, Fibcd1, Fut9, Fzd3, Gabrb1, Gabrb2, Garem1, Gas7, Gcc2, Gdap1, Gfod1, Gm13736,
Gm28778, Gm29609, Gm6483, Gm7332, Gnal, Gnaq, Gnptab, Gramd4, Grik3, Grin2a, Grin2b, Grm1, Gucy1a2, Gvin1, Hipk1, Hipk2, Hivep1, Hmgcs1, Igf1r, Igsf9b, Itch, Itgb8, Itpr1, Kcnh5, Kcnh7,
Kcnma1, Kcnq2, Kcnt2, Kctd12, Kif1a, Kif1b, Kif21a, Klf12, Klf13, Klhl11, Lnpep, Luzp2, Map1a, Map1b, Map2, Mapk1, Mapt, Marchf6, Mecp2, Mef2c, Megf9, Mga, Mib1, Mrtfb, mt-Nd2,
mt-Nd3, mt-Nd5, Mtcl2, Myo5a, Myt1l, Nbea, Ncald, Ncor1, Neurod6, Nol4, Nptn, Nptx1, Nr2c2, Nrip1, Nrxn3, Lnpk, Nxpe3, Opa1, Opalin, Osbpl3, Osbpl8, Pabpc5, Pak3, Pcdh19, Pcdh7,
Pcdh9, Pcdhac2, Pdpr, Pds5b, Pea15a, Pex5l, Pgm2l1, Pja2, Pkp4, Plppr1, Pnma8a, Ppp1r7, Ppp1r9a, Prickle2, Prkar2a, Prkcb, Prkce, Prrc2b, Ptpn4, Ptprj, Ptprt, Pum2, Pygo1, Rapgef4, Rasgef1a,
Rdx, Reln, Reps2, Rgs7bp, Ripor2, Robo2, Rock2, Rora, Rps6ka2, Rragd, Sbno1, Sc5d, Scd1, Scd2, Scn2a, Sdhaf3, Selenoi, Sesn3, Setbp1, Sez6, Sgtb, Shank2, Shoc2, Slc24a2, Slc30a4,
Slc7a14, Slc8a2, Slc9a6, Smarca4, Smarcal1, Snx12, Snx13, Sorl1, Spag9, Spred1, Srebf2, Stard4, Ston2, Stxbp5l, Syt1, Tab3, Tanc2, Taok1, Tcp11l1, Tenm1, Thrb, Tlcd4, Tom1l2, Trmt9b, Ttc3,
Ttc39b, Ttll7, Tulp4, Ubr3, Ubxn2a, Uhmk1, Ulk2, Unc13c, Unc5b, Usp32, Usp46, Usp9x, Vps13c, Vps33a, Wdfy3, Wwc1, Zbed6, Zbtb18, Zbtb40, Zeb2, Zfp106, Zfp451, Zfp966, Zfr, Zkscan16

Study: GSE141734
